# transfectionwithPontinshRNA GSE27813 mcf7:315

Organism: Homo sapiens
Source: Enrichr library MCF7 Perturbations from GEO
Set type: genes differentially expressed in MCF7 cells after a perturbation
Resource: http://www.ncbi.nlm.nih.gov/geo/

Up-regulated or higher (263):
ADAMTS1, ADCK2, ADM, AMT, ANG, ANKIB1, ANKRA2, ANKRD37, ANO6, AP5B1, APOBEC3B, AQP11, ARHGAP44, ARHGEF10, ARL2, ASB13, ATG14, ATOSB, ATP6V0E1, BAAT, BCAR1, BCAT2, BHLHE41, BNIP3L, BTG3,
C12orf76, C1orf54, C9orf40, CCNB3, CCNC, CD70, CD83, CEMIP2, CIART, CITED2, CLDN12, CLDN23, CLEC5A, CLPTM1, CMPK1, CMTR2, CNEP1R1, CNTNAP1, COQ10B, CRIPT, CRISPLD1, CROT, CTSA, CTSK, CTSL,
CXCR4, CYB561D1, CYP2J2, CYP2R1, CYP2U1, DHRS4L2, DKK3, DNAJB9, DSC2, DUSP5, DVL3, EDEM1, EFCAB14, EFR3A, EGLN1, EOMES, ERMP1, F8A1, FAM3C, FCHO2, FKBP7, FLVCR1, FMNL1, FNDC3B, FPGT,
FYCO1, FZD4, GCA, GDAP2, GFI1, GFPT1, GLRB, GLRX, GNG11, GNS, GOLGA1, GPKOW, GPR137B, HAND1, HCP5, HERC3, HMX2, HOXA7, HOXB5, HOXB8, HOXD1, HSD52, HYAL3, IFI44L, IFI6,
IFIT2, IFITM1, IGFBP1, INAVA, JKAMP, KCNJ8, KIFBP, KIT, KRT222, KRTAP2-3, LAMC1, LGALSL, LGR4, LHX2, LHX8, LIPA, LITAF, LMCD1, LOC100129550, LTBP2, LY6E, LYPLA2, MAGEE1, MAGI2, MAP3K10,
MAP7, MAPK6, MAT2B, MED17, MED30, MESP1, MGARP, MICA, MIER2, MIR1470, MIR194-2, MIR223, MIR542, MKRN1, MLYCD, MOB1A, MOGS, MR1, MRPL17, MT1A, MT1F, MT1X, MTLN, MTMR9, NCEH1,
NCKAP1, NECAP1, NEFL, NEK7, NETO2, NHLRC3, NKX2-1, NKX2-2, NPL, NR1H2, NR2E1, NRBP1, NREP, NRN1, NTMT2, NYNRIN, OARD1, OR4S1, ORAI1, OSTM1, OTUD3, PABIR3, PAGE4, PAQR9, PBK,
PCDH20, PCOLCE2, PCSK1N, PDZD9, PIK3CB, PIR, PLS1, PNPLA6, POP4, PP14571, PRRG1, PRUNE1, PTGS2, PXYLP1, RAB11FIP5, RAB20, RAB2B, RBBP8NL, RBPMS2, RECK, REEP5, RGMA, RHPN2, RICTOR, RRAGD,
RUNDC1, SCML2, SEL1L, SERPINH1, SERPINI1, SFXN1, SGPL1, SIX4, SLC29A3, SLC2A3, SLC35D3, SLC35F5, SLC35G1, SLC40A1, SLC46A3, SLC49A4, SLITRK5, SMPDL3A, SNORA14B, SOWAHC, SPATA2, SPRYD3, SPTSSA, SRPX, SUN1,
SYBU, SYNM, TANGO2, TAPT1-AS1, TCAM1P, TESC, TGFBR3, TIGD7, TMEM109, TMEM168, TMEM171, TMEM245, TMEM44, TMEM45A, TMEM63B, TMEM64, TMEM74B, TMEM9B, TMSB15A, TRAM1L1, TRAPPC14, TTC17, TTPAL, TTTY4C, UBE2Q2,
UHMK1, UPK1A, USP18, VAMP8, WASF3, WNT3A, WSB2, XK, ZBTB4, ZDHHC18, ZFYVE26, ZNF280B, ZNF774

Down-regulated or lower (337):
PRKAB1, SNORD57, LINC00895, NOB1, PHC3, LPXN, TMEM237, DDB2, SNHG8, TMEM198, ERGIC2, IFT27, SLC38A1, PTPMT1, RNF103, BCYRN1, PLAC4, CEP72, HMGXB3, METTL15, RPRD2, UBE2E1, MIR182, SHB, GPAM,
HRK, CYRIB, TTLL7, RASEF, MIGA1, MBD3L4, TFCP2, SNORD56, H4C8, RUVBL1, CYCS, EIF5B, ARL2BP, SUCLG2-DT, POLQ, EMC9, TAF4B, SNRNP25, ACADM, SNORA10, LSMEM1, LOC100128288, H4C5, ERC2, CENPP,
H2AC21, CCK, DUSP16, SPATA2L, MARCHF5, EID2B, R3HDM1, BTG2, PPP1R15A, GNGT1, PRPF39, NSRP1, RRN3, ZNF576, MCM6, INSM2, TCP10L, LYG1, TSPAN17, WDR36, C8orf33, XPC, SRP9, ZNF467, GLOD4,
SNORD114-8, SART3, CFAP74, MRPS25, ZNF773, TICAM2, FKBP5, INPP4B, MYBPHL, C8orf82, SCPEP1, TAF1D, H4C15, SNORD68, PTBP2, ZNF177, GTPBP6, YKT6, H3C11, TBC1D16, MIR548K, H2AJ, SPATA17, IDI1, MIR1302-4,
RPAP2, FAM53C, RB1CC1, EIF3J, THUMPD2, SNAR-A1, TRIM11, CANX, RBM33, ZNF281, TIMM8B, ARL16, FAM162B, ZNF430, BUD31, ZNHIT1, SESN2, RPL36, C9orf78, LPIN1, SRRM1, PVT1, KBTBD6, DNAI7, FBXO33,
CTH, PDCD5, MOSPD1, SERGEF, PPP3R1, RCOR3, CYLC1, RAMP2-AS1, SNORA63, SMG1P2, NFIB, ITCH, SPATA18, ANKRD1, ULBP1, TIMM44, PPP1R16B, TRAPPC2B, GOLGA4, NAA16, ASNS, SNHG15, AIRIM, MYB, WDR73,
USP3, NUCKS1, OVGP1, VGF, MTCH2, IMPA2, H2AC18, CCP110, SULF1, ODAD4, ZNF256, POMZP3, SNORD36C, TMEM106A, GPATCH4, CFAP210, SNHG12, ARL3, TAF7L, RIOK3, AEN, SNHG17, TREML4, MOK, REEP1,
ADGRB3, RRM2B, HDHD2, TAMM41, STMND1, NFYA, TTLL5, FBXO28, CEP95, CTAGE11P, PIBF1, PTPN11, TM7SF3, LINC01451, ARHGAP10, GPD1L, ZNF79, PI4KAP1, H1-2, MIR301A, SH3GL2, CLEC4A, PEBP4, ALDH1L2, KIF24,
H2AC19, LRRC46, DTD1, AOC4P, ATP6V1A, LRRC14, MRPS23, RAB8B, POLR1E, GPATCH1, POLE3, ARMC12, FYTTD1, BEST1, CAMKMT, SNAP29, GPC6, PA2G4, H2BC21, INHBE, ADAM30, DDX51, AGT, HROB, CFDP1,
EIF4EBP2, NFX1, H2AC20, CDK11A, RALYL, HSD17B7, OAF, SSTR2, NSUN6, CNOT6, MIR873, IL20RB, TBL3, KCTD9, RSRC2, NOP58, LOC401127, H2BC11, RNY5, MLLT3, SNORD46, CYP4F2, PRPF3, SLC3A2, TIPARP,
H4C14, ZNHIT2, ZFAND1, ZMPSTE24, NHLH2, OR6C74, SNORD87, TMEM47, PAQR4, SERPINE2, SNORD36A, MIR524, DHX33, PYCR3, POLA1, PHLDA3, ZCCHC9, EMC1, CYB5A, MAGOHB, RHOQ, MRPS34, ACTA2, GTF2H3, HLA-DRB3,
GTF2A2, GADD45A, IQCK, CLVS2, CALD1, PPIG, SIVA1, PRR4, AKAP8L, ADM2, SIGLEC14, IPO4, DNAH17, YY1P2, SLC1A3, LRP8, HDGFL3, HEXA-AS1, CFAP69, BAGE5, PSMC3IP, ZNF764, BMS1P1, KIF15, H4C12,
SNORD139, EIF4H, CLIC4, SNHG9, LCN15, CWC25, RHBDL2, SCRN1, METTL6, NRAV, GARS1, GTF2H1, DUSP8, TRIM61, HNRNPA3P1, LRRFIP1, EMILIN2, MIR449C, GATD1, MIR106B, ALG5, CFAP119, NUBPL, CEP295, KIFC2,
PUSL1, SLC25A13, CELF3, USP36, ZNF14, PLAGL2, TPT1-AS1, ZNF563, ZNG1E, ZNF24, H2AC6, COX11

Study: GSE27813
